Organism: Homo sapiens
Source: Enrichr library LINCS L1000 Chem Pert Consensus Sigs
Set type: genes differentially expressed after treatment with a drug or compound
Resource: https://maayanlab.cloud/sigcom-lincs/#/Download

Up-regulated or higher (246):
ABLIM1, ACTN4, ADM, AICDA, AIDA, AMIGO2, APOBEC3A, ASCL1, ASPN, ATF3, ATP6V1G1, AUTS2, BEX4, BMP2, CADM1, CASP10, CASP2, CCDC86, CCP110, CD37, CD55, CD9, CDV3, CEACAM5, CEACAM6,
CEMIP, CHMP6, CHORDC1, CHST1, CLDN4, COL10A1, COMP, CST1, CTBP2, CTSZ, CXADR, CXCL14, CXCL2, CYB5R1, CYB5R2, DDX21, DEPP1, DHCR24, DICER1, DNAJA1, DNAJB6, DRAM1, DSC2, DUSP4, DUSP5,
E2F5, ECM1, EDN1, ELF5, ENAH, ENC1, ETS2, EXT1, EZR, FARP1, FASN, FN1, FNDC3B, FST, G3BP1, GALNT6, GAPDH, GDF15, GLS, GPRC5A, GPX2, HDGFL3, HELLS, HERPUD1, HMGCR,
HMGCS1, HPGD, HSPA1A, HSPA6, HSPA8, HSPB8, HSPH1, IFI44L, IFI6, IFIH1, IFIT1, IFIT3, IFNGR1, IGF2BP3, IKBKE, IL32, INHBA, INSIG2, ISG15, ISG20, JAG1, JMJD6, JUP, KANK1, KLF6,
KLK10, KLK5, KRT14, KRT16, KRT23, LAMB3, LAMC2, LDLR, LIMCH1, LOX, LPCAT1, LRP8, LRRC15, LRRC8D, LUM, LYPD3, MAP7, MARCKS, MAST4, MB, MEF2C, MERTK, MFAP5, MICAL2, MMP11,
MMP3, MMP7, MSMO1, MX1, MYBL1, MYC, NAV2, NCOA2, NDFIP1, NEDD9, NFAT5, NKX2-1, NOP16, NOP56, NRIP1, NSFL1C, NUP50, NVL, NXN, OAS1, OAS3, OSBPL3, PANK3, PELI1, PERP,
PGAM1, PGGHG, PIP, PKM, PLCXD1, PLEKHA1, PLEKHM1, PMM2, PPFIBP2, PTGES, PTK2, PUM3, PXDN, RAB15, RAB25, RABGAP1L, RASSF2, RBM34, RELB, RFTN1, RGS16, RHOB, RHOBTB3, RIN2, RIPK4,
RIPOR2, RNF19B, RRP12, RRS1, RSAD2, RUNX1, S100A7, SAMD4A, SCD, SCGB1D2, SCGB2A1, SCO2, SDC1, SDC4, SEMA3C, SERPINA1, SERPINB2, SFXN3, SHB, SIRPA, SLC16A1, SLC31A2, SLC5A6, SLC6A14, SLCO3A1,
SLCO4A1, SOD2, SOWAHC, SOX9, SPINT1, SPP1, SPRR3, SPTSSA, SQLE, SREBF2, ST3GAL1, STC2, STK10, STRN3, STX3, SWAP70, SYNJ2, TACSTD2, TBC1D9, TBX3, TCEAL9, TGFA, THBS1, TIMP2, TIMP3,
TLR2, TMEM165, TMEM63A, TNFSF10, TNFSF4, TNIP1, TOX3, TREM1, TRIB3, TRIM2, TRIM29, TUFT1, TYMP, VDR, WDR43, WEE1, WSB1, WWC1, ZBED1, ZC3H12A, ZFAND5

Down-regulated or lower (246):
XPNPEP1, CXCL6, SRPX, GAL, AAMDC, TRMT5, SRGN, IGFBP4, AOX1, CRIP2, BCHE, PRSS3, GSTA1, PRKCB, TFF1, CDC20, MAN1C1, GATM, GC, LSM5, GNA11, AQP1, AKR7A2, ITGAE, RPA3,
ALDH1A1, STOM, PTTG1, ALDH2, AGT, WWOX, CD8A, MATN2, CKB, CYP4F3, NPY1R, PTGIS, CCL19, JARID2, RXYLT1, RARRES1, LYZ, GZMA, PLBD1, MT1H, ADGRL4, RNH1, FABP5, RIDA, PDLIM4,
IL33, CD81, CDKN3, CFD, XK, METRN, G0S2, ABAT, F8, MT1G, ACKR1, PCLAF, ARPC1B, ATP1A2, CP, SIDT2, OGFOD3, GALNT12, NMU, CFI, CLDN5, NXT2, DDB2, NPDC1, ALDH1A3,
ACAT1, PRKCA, KLRB1, TBC1D31, A2M, DLD, ESD, IQGAP2, ECI2, IFT25, NDUFA1, PLSCR3, CD36, ALDH1A2, SMTN, CD302, GPM6B, DES, PAK1, HBB, CAV1, MOCS2, TNNT1, FGFR3, ATP5IF1,
CHRDL1, CADPS2, GSTA4, CA2, TM4SF4, C7, PRAF2, DNASE1L3, HMGN2, HMMR, GNG7, ARG1, RTN1, CNN1, NR2F2, SELENOP, LAMA4, LAMB1, DIRAS3, RNASET2, HMG20B, ABCA8, CPT1A, PPIH, S100A8,
TSPAN13, TECR, RAMP1, UBE2S, NAT1, NTS, MT2A, CFH, SLIT2, GPR18, DUS4L, PTGDS, GATA6, CPS1, RBP1, RELN, FABP1, CCL21, TFPI, TIAM1, GZMK, ALG8, SORD, ALDOB, LDB2,
NIPSNAP1, PDE1A, CD69, TDO2, KIF20A, NAV3, COL21A1, DDHD2, MAF, HSD11B1, ADGRG2, P2RY14, GSS, RPS4Y1, CAV2, PLAC8, ANPEP, CHGB, PRDX2, CHCHD3, NYNRIN, SELENBP1, CFB, STEAP1, CSTA,
MT1M, TARP, EPHX2, VAT1, HDAC1, SERPINE2, MT1X, SLC4A4, APOBEC3G, TARBP1, C2CD5, ADH1B, SLC37A4, NES, ARHGEF6, FOXF1, ALAS2, IGF1, LANCL1, SCG5, S100B, THBD, MT1E, BBOF1, GRIA2,
TGFBR2, MPPED2, PLP1, TSPAN7, SELL, LEPR, OLFM1, CYBA, CLEC11A, UBE3B, CXCL12, GPM6A, WT1, NME4, AKAP7, ERLIN2, SOD1, CCNB1, RAI2, PLSCR4, CYP2E1, CPVL, AKR1C3, MAOB, GRB14,
S100A4, PRF1, ZNF586, RAB13, PTDSS1, HMGB2, TMT1A, MT1HL1, KANK2, ENG, UCHL1, PENK, PXMP2, MUC5AC, CTSG, LYVE1, CDKN2C, CHI3L1, MT1F, TGM2, FGB

Gene list: JTC-801
